Organism: Mus musculus
Source: Enrichr library Gene Perturbations from GEO
Set type: genes differentially expressed after knockdown, knockout, mutation or overexpression of the named gene
Resource: http://www.ncbi.nlm.nih.gov/geo/

Up-regulated or higher (370):
3830403N18Rik, 4930447C04Rik, 4930584F24Rik, 9430041J12Rik, AA388235, Acbd7, Acod1, Acsm3, Adam28, Adam5, Adgb, Adgrf1, Adgrg2, Agr2, Agr3, Alkal1, Ankrd34c, Ankrd53, Ankrd69, Aph1a, Aqp3, Arg1, Arhgap36, Arl14, Armc12,
Art2b, Ascl3, Atp6v0c, Atp6v0d2, Baiap2l1, BC006965, BC018473, Bcl2a1c, Boll, Bpifa1, Bpifb1, Bsx, C3ar1, Ca12, Capn6, Capsl, Ccl3, Ccl8, Ccrl2, Cd14, Cd200r4, Cd274, Cd3g, Cela3b, Cfap54,
Cfap61, Cfap90, Cfap91, Cfb, Cfd, Cga, Chad, Chil6, Cimap3, Cimip2b, Clca2, CLCA4, Cldn34b3, Cldn8, Clec4d, Clec4e, Clec4n, Clrn1, Cltrn, Clxn, Cnmd, Cpne8, Crhbp, Cryge, Ctf1,
Cxcl10, Cxcl13, Cxcl15, Cxcl16, Cxcl17, Cxcl2, Cxcl3, Cxcl5, Cxcl9, Cyp26a1, Cyp2b13, Cyp2c29, Cyp2r1, Cyp3a57, Cyp4a12a, Cyp4a12b, Cytl1, Dcpp1, Dct, Defb10, Dlk1, Dmbt1, Dmrta1, Dmtf1l, Dnai3,
Dnajc5b, Dpep2, Dytn, Ecm1, Efhb, Elf3, Enkur, Erich2, Esrp1, Fam216b, Fbxl13, Fcgr4, Fetub, Ffar4, Foxa1, Fshb, Fyb2, Fzd10, Gabre, Gabrp, Gbp4, Gbp5, Gdf6, Gem, Gh,
Gimap5, Glra3, Gm1110, Gm11992, Gm12185, Gm1322, Gm14434, Gm3373, Gnrhr, Gp2, Gpnmb, Gpx2, Grxcr1, Gsdmc3, Gstm2, Gucy2f, Gvin-ps3, H2-Ab1, H2-Eb1, H2-K2, H2-M2, H2-T22, Hal, Havcr2, Hcrtr2,
Hhip, Hmgb4, Hpse2, Hsd3b1, Htr2b, Htr2c, Ido1, Ifi205, Ifitm1, Igf2bp2, Iigp1b, Il18r1, Il1rapl2, Il1rn, Iqcj, Kcnj15, Kcnj16, Kif27, Klk1b22, Krt19, Krtap24-1, Lce1i, Lemd1, Lilrb4b, Lipf,
Lipg, Liph, Lipk, Lrguk, Lrp2, Lvrn, Ly6i, Ly96, Lypd8l, Lyz1, Matn3, Mbd3l2, Mcoln3, Mdh1b, Meig1, Meiob, Meis2, Met, Mettl21e, Mgarp, Mir125b-1, Mir125b-2, Mir132, Mir136, Mir140,
Mir151, Mir18, Mir1a-1, Mir29b-1, Mir361, Mir411, Mir452, Mir491, Mmp12, Mmp3, Mnx1, Morc1, Ms4a7, Msr1, Muc1, Muc13, Muc4, Muc5b, Mup5, Mx1, Myh13, Myo3a, Naaladl2, Nek11, Neurod4,
Nhlh1, Nlrp4f, Nme5, Nox3, Nps, Nr4a3, Ocm, Or10d4b, Or13n4, Or2d3, Or4c115, Or4c31, Or4e5, Or4k47, Or4p23, Or51a6, Or51a8, Or52e19b, Or56b1b, Or5ac17, Or5al1, Or5d36, Or5m11b, Or5p66, Or5t17,
Or5v1b, Or5w12, Or6c216, Or6c33, Or6c38, Or6c66b, Or6c70, Or8b3b, Or8b46, Or8d2, Or8k37, Orm1, Osmr, Otog, Otogl, Otol1, Mia, Pantr1, Pappa2, Pate6, Pax9, Pck1, Peg12, Pigr, Pih1d2,
Pjvk, Plekhs1, Plet1, Pou1f1, Pou4f3, Ppp1r36, Pramel27, Prl, Prlr, Prss22, Prss8, Psca, Ptprq, Rasef, Rassf6, Rbm47, Reg3g, Reno1, Rgs1, Rnase1, Rps24, Rtl1, Saa3, Serpina1b, Serpina1c,
Serpina7, Serpinb11, Serpinb3b, Sftpd, Siglece, Six2, Slc17a6, Slc34a2, Slc44a3, Slc4a11, Slc4a5, Slc6a14, Slco1a5, Slitrk6, Snora36b, Spata9, Spink12, Steap1, Sult1c1, Sult1e1, Tacstd2, Tas2r109, Tas2r129, Tasl2, Tc2n,
Tdo2, Tex50, Tlr11, Tmc1, Tmc4, Tmc5, Tmem184a, Tmprss11a, Tmprss11g, Tmprss2, Tmsb15l, Tnfsf10, Tnip3, Tns4, Traf1, Trap1a, Treh, Trgv1, Trgv2, Trgv6, Trim75, Trpc5os, Tshb, Tspan1, Ttc6,
Ttr, Tyr, Ube2dnl2, Ucp1, Upk1b, Upk3bl, Vmn1r21, Vmn1r87, Vmn2r120, Wfdc18, Wfdc2, Wfikkn2, Xist, Xlr3b, Zdbf2, Zfp185, Zfp474, Zfp979, Zfp985, Zim1

Down-regulated or lower (230):
2700099C18Rik 4930567H17Rik 4933416I08Rik Loricrin Abcg3 Adam34l Adgre4 Akr1c12 Alas2 Aldoart1 Aspm Astl AU015228 Bank1 BC061237 BC100530 Btnl10 Bub1b C87977 Ca1 Ccna2 Ccr3 Cd19 Cd3d Cd79a
Cd79b Cdca5 Cdkn3 Ceacam11 Ces2g Cldn13 Clspn Cryga Csta3 Cstdc1 Ctse Cyp2d10 Cyp2d12 Cyp3a59 Ddx3y Depdc1a Dnase2b Dntt Dsc3 Dscc1 Dsg1a Dsg1b E2f2 Efna4 Eif2s3y
Epb42 Epx Ermap Esco2 Fcer2a Fcna Fcrla Fgf23 Flg2 Gdpd3 Gfi1b Glipr1l1 Gm10548 Gm14744 Gm20747 Gm20809 Gm20815 Gm20852 Gm20854 Gm20865 Gm20917 Gm4736 Gm5114 Gm5409 Gm5591
Gm9871 Gsdma2 Gvin1 Gypa H1f1 H2-Ea H2ac15 H2ac23 H2ac4 H2bc14 H2bc3 H2bc6 H3c10 H3c11 H4c6 Hamp Hbb-b1 Hbb-bt Hemgn Hmbs Hsd3b3 Htr6 Ifi208 Igh-VJ558 Igh-VX24
Ighv1-53 Ighv14-2 Igk-V28 Igkc Igkv1-135 Igkv4-59 Igkv4-68 Igkv4-80 Igkv4-91 Igkv5-43 Igkv6-20 Iglc3 Igll1 Ikzf3 Jchain Kcng3 Kdm5d Kel Kera Kir3dl1 Klf1 Klrc3 Klrh1 Krt77 Krtap10-10
Krtap4-6 Krtdap Lect2 LOC433053 Lynx1 Map3k7cl Methig1 Mettl21c Mid1 Mir142 Mir144 Mir183 Mir190b Mir34c Mir471 Mki67 Mmp1a Ms4a1 Mss51 Myl2 Nlrp2 Ear2 Hrg Nxpe2 Olfm5
Omt2b Or10al5 Or13a24 Or13p3 Or1e31 Or2a56 Or2f2 Or2y12 Or4c12b Or4g16 Or4k77 Or55b4 Or56b2j Or5ak20 Or5b113 Or5b120 Or5h25 Or5p70 Or8g32 Orc1 Pate11 Pax5 Phox2a Pkhd1l1 Pklr
Pnpla5 Pou2af1 Pou5f1-rs4 Ppp1r2-ps7 Ppp1r2-ps9 Pramel19 Pramel25 Prg2 Prl5a1 Prp2 Prss34 Rag1 Rag2 Rhag Rhd Rhox8 Rnu2-10 Rny1 Rps2 Rrm2 Rsad2 Spic Serpinb7 Sfrp2 Ska3
Skint3 Slamf6 Slc38a5 Slc4a1 Snora16a Snord22 Spib Spta1 Ssty2 Stfa1 Stfa2 Stfa3 Tax1bp3 Tex24 Thbs4 Timm8a2 Tnmd Trim10 Trpv1 Tspo2 Uhrf1 Usp17ld Uty Vaultrc5 Vmn1r177
Vmn1r196 Vmn1r24 Vmn1r9 Wfdc6b Zfy2

Gene list: Igf1 KO mouse GSE65202 sample 1320
Study: GSE65202
